Set: Cefmetazole
Species: Homo sapiens
Database: Enrichr library LINCS L1000 Chem Pert Consensus Sigs
Set type: genes differentially expressed after treatment with a drug or compound
Resource: https://maayanlab.cloud/sigcom-lincs/#/Download

Up-regulated or higher (243):
CBX1, LMNB1, TMEM158, STRA6, OPN3, TLK2, COQ8A, HEATR1, ZNF117, SEMA3C, GRB2, MEIS2, CDH6, MCFD2, CORO2B, TTC19, RFC2, STUB1, CYP1B1, B4GALT5, ZNF586, TMEM164, HSPA8, DHRS11, DLK1,
ACSF2, SMCHD1, E2F2, CSTA, PIP4K2B, CST6, ZNF652, TLR2, PRKAG2, SLC5A6, KRT19, NELL2, SRPRA, SUMO3, SCG2, PLAGL1, TENT5A, PPBP, ZRSR2, DLC1, ALOX5, EIF4H, CITED2, SLC36A1, TNFAIP2,
SERPINB2, FZD2, HIPK1, DDAH1, CXCL8, TGFBI, ARHGAP32, CCNG2, MKI67, GPD1L, P2RY2, FIG4, RHOBTB3, HSP90AA1, EFEMP1, PUDP, DHRS2, MAMLD1, PDIA6, PROS1, OGT, HBD, LASP1, CLTB, OBSL1,
RAB15, TMEM131L, EFHD1, KDELR3, PTGS2, VTCN1, RNASE2, APLP2, RRAGD, CYTL1, MRPL19, UBE4A, SGCE, FMO1, HCK, PLK2, LYST, AKR1B1, NDRG4, CTSG, SLC7A1, MUC16, OGFRL1, GTF2I, SLC35F2,
XPO7, DBI, NCAPD3, ACTR2, PPP4R3A, ATP2B1, TAGLN, MED1, G0S2, LGALS3, FANCL, NBPF10, ANPEP, PLAT, IGFBP5, U2AF1, LCP1, PEG10, NRCAM, ARCN1, PCK2, P3H2, BLVRB, S100A2, LRRC8D,
SYNGR3, NLGN4X, FABP7, ASS1, PLAC8, PRSS3, VEGFA, CCN5, ATAD2, DDX10, KMO, IQCB1, SMC1A, NPIPB3, BID, STAT5B, CD302, ALOX5AP, DPYSL2, GLA, ZBTB18, DKK1, STS, TUSC3, ZNF43,
RTN4, ATP8B4, PDGFRL, FCER1A, RGS4, NOTCH2NLA, SLC2A5, FCGBP, CNPY3, CNOT4, CFD, CHGB, ACSS3, PADI2, CILP, HMGB2, PBX3, CAP2, SLPI, OLFML2A, TPSB2, CAV1, ITM2A, ADGRG2, RHBDF1,
KIAA0753, YME1L1, IGFBP4, RCAN1, ABCC3, S100A10, ITGB2, TRAPPC3, CCN1, AP1S2, CCN3, ZNF266, SLC39A14, RAB11FIP1, UCHL1, EEF1D, RPS5, FST, PPM1B, PRKCA, EPHA2, TBC1D1, S100A8, MYBL1, TAF9B,
ASAP3, MYH14, PLP2, HS2ST1, UGCG, MYL12B, MAP1A, FGFR2, IGFBP2, MARCKS, BCAT1, PPL, MXRA5, MX1, PKIA, CCL2, CLEC5A, CX3CR1, S100A9, ELANE, OSR2, BEX1, MAP3K5, YWHAB, HOXC6,
CDKN2C, UCP2, LOXL1, PTPN13, CDK5RAP3, BASP1, TFRC, VLDLR, AEBP1, STEAP3, ZW10, COCH, CENPE, COL6A1, COL6A2, PLAU, PRTN3, TXNIP

Down-regulated or lower (248):
MAST4, FGFR1, ORM1, ETNPPL, WASHC4, EGLN3, HTATIP2, HEY1, CASP10, WDTC1, S100P, NUPR1, ABCG1, ADH1B, ZNF281, ESRP2, CPS1, SNX4, TGM2, PPP1R16B, GALNT6, TIMP3, EIF5A, NNMT, PLEKHA5,
DNAJB1, KDM5D, FIS1, TOX3, DRAM1, HMG20B, MAF, CXADR, PLA2G7, KLHDC2, HMGCS2, BRD4, CCL21, RPS27L, ST6GAL1, PON3, NAV2, GUCY1A1, CDC42, KLK3, PLPP3, SPINT2, PIK3IP1, PLEKHA1, C2CD5,
LPXN, LTB, CCL4, RNASE1, COX7B, STEAP1, TIGAR, MYO1D, OPTN, JCHAIN, SEMA6A, FXYD6, ADIRF, GHR, CLEC2B, IL36G, CPM, LIMCH1, RAB38, MTUS1, TRIM22, PRNP, GULP1, TFPI, SOCS1,
RPS6KA2, TSC22D1, IL32, COL4A3, CEMIP2, CDH5, SPINK1, HPN, MAP7, PLCL1, CXCL10, QPCT, POU2AF1, GIMAP4, MYO6, GPR137B, MRPS35, SGCB, AKR1C3, EVI2A, SORBS2, DAAM2, NPEPL1, RGS5, MT1E,
CBR3, HOPX, SH3BGRL, AKR1C1, FZD5, CGA, RPP38, SHTN1, CERK, CYTIP, HSPA1A, RCAN2, SLC7A8, EFNA1, PCSK6, GNPTAB, SMAD7, FOXF1, ADH1C, FXYD3, CBLB, TRIM68, LPAR6, SERINC5, MMP9,
EIF1AY, KRAS, APOL3, CXCL11, ISG20, KIT, CD81, DFFB, SELL, BCL2A1, SCD5, PRUNE2, NTRK2, ARG1, AKR1C2, PEG3, TNC, MAGEA6, VWF, LUM, SPARCL1, ACKR3, DDX3Y, A2M, TCIM,
CXCL14, HMGB3, ERGIC2, PRKACB, AMD1, IFRD2, UBQLN2, EPCAM, SAT1, HPGD, GPNMB, DIPK1A, CRK, ACP5, PLK1, CCL19, ENPP2, MGLL, F5, RGS1, CD9, SALL1, CD52, TJP1, GIMAP6,
KLF2, SGK1, CA2, RNF19B, RHOB, LGMN, CCL20, AIM2, GOLM1, LEFTY1, ETS2, PLN, FGF13, BLNK, GREM1, RPS4Y1, CSRP2, TLR4, SCNN1A, ST18, KLK2, NCK1, ERG, PHLDA1, CDK17,
GRIA2, TCEAL9, DNAJA3, LY96, MAGEA3, ENPP4, CALHM2, TNFSF10, PTPRD, MSMB, SAMSN1, ADRA2A, SOWAHC, CXCL9, PLPP1, ATP1A2, FHL2, DKK3, FYB1, C1S, KRT6A, CNN1, ATP9A, ADGRF5, KRT18,
TACC2, TSPAN8, CXCL13, ITM2C, ETNK1, BMP6, CEP57, IFI16, MECOM, STXBP1, MMP1, KLRB1, PLA1A, SFTPA2, ASPN, CD53, DSP, ADAMDEC1, MFSD12, PDE4A, PDE4B, SLC39A8, CDKN1A
